Organism: Homo sapiens
Source: Harmonizome dataset Tahoe Therapeutics Tahoe 100M Perturbation Atlas
Set type: drug perturbation
Association: gene-drug perturbation associations by differential expression of gene following drug perturbation
Measurement: gene expression by RNA-seq

Increased expression (100):
- TMSB10 (thymosin beta 10)
- NDRG1 (N-myc downstream regulated 1)
- FTL (ferritin light chain)
- LAMB3 (laminin subunit beta 3)
- PGK1 (phosphoglycerate kinase 1)
- IGFBP3 (insulin like growth factor binding protein 3)
- CEMIP (cell migration inducing hyaluronidase 1)
- PRRC2C (proline rich coiled-coil 2C)
- RPL36 (ribosomal protein L36)
- ITGA2 (integrin subunit alpha 2)
- LDHA (lactate dehydrogenase A)
- H1-0 (H1.0 linker histone)
- CTBP2 (C-terminal binding protein 2)
- RPS8 (ribosomal protein S8)
- YWHAG (tyrosine 3-monooxygenase/tryptophan 5-monooxygenase activation protein gamma)
- MCL1 (MCL1 apoptosis regulator, BCL2 family member)
- AKAP12 (A-kinase anchoring protein 12)
- HSP90B1 (heat shock protein 90 beta family member 1)
- B2M (beta-2-microglobulin)
- PLCB1 (phospholipase C beta 1)
- RICTOR (RPTOR independent companion of MTOR complex 2)
- HLA-A (major histocompatibility complex, class I, A)
- NKD1 (NKD inhibitor of Wnt signaling pathway 1)
- RPS3 (ribosomal protein S3)
- HNRNPU (heterogeneous nuclear ribonucleoprotein U)
- EXT1 (exostosin glycosyltransferase 1)
- MT2A (metallothionein 2A)
- MBD5 (methyl-CpG binding domain protein 5)
- LOC112694756 (uncharaterized LOC112694756)
- COPA (coat protein complex I subunit alpha)
- HERC4 (HECT and RLD domain containing E3 ubiquitin protein ligase 4)
- AGAP1 (ArfGAP with GTPase domain, ankyrin repeat and PH domain 1)
- P4HA1 (prolyl 4-hydroxylase subunit alpha 1)
- PDE4D (phosphodiesterase 4D)
- KMT2C (lysine methyltransferase 2C)
- GRB10 (growth factor receptor bound protein 10)
- PKM (pyruvate kinase M1/2)
- TCF12 (transcription factor 12)
- LIMCH1 (LIM and calponin homology domains 1)
- MKLN1 (muskelin 1)
- PDLIM5 (PDZ and LIM domain 5)
- RSF1 (remodeling and spacing factor 1)
- GBE1 (1,4-alpha-glucan branching enzyme 1)
- ATXN7 (ataxin 7)
- NAMPT (nicotinamide phosphoribosyltransferase)
- RNF213 (ring finger protein 213)
- IGF2BP2 (insulin like growth factor 2 mRNA binding protein 2)
- PCNX4 (pecanex 4)
- PTBP3 (polypyrimidine tract binding protein 3)
- LAMC2 (laminin subunit gamma 2)
- APP (amyloid beta precursor protein)
- HSPD1 (heat shock protein family D (Hsp60) member 1)
- FN1 (fibronectin 1)
- CTNNA1 (catenin alpha 1)
- MAML2 (mastermind like transcriptional coactivator 2)
- SLC2A13 (solute carrier family 2 member 13)
- GPBP1 (GC-rich promoter binding protein 1)
- SAMD4A (sterile alpha motif domain containing 4A)
- KTN1 (kinectin 1)
- NALF1 (NALCN channel auxiliary factor 1)
- TBC1D5 (TBC1 domain family member 5)
- DST (dystonin)
- AKAP13 (A-kinase anchoring protein 13)
- PTK2 (protein tyrosine kinase 2)
- HDLBP (high density lipoprotein binding protein)
- AHNAK (AHNAK nucleoprotein)
- ELL2 (elongation factor for RNA polymerase II 2)
- AOPEP (aminopeptidase O (putative))
- MYO10 (myosin X)
- COL8A1 (collagen type VIII alpha 1 chain)
- NR4A3 (nuclear receptor subfamily 4 group A member 3)
- ALCAM (activated leukocyte cell adhesion molecule)
- AGPAT4 (1-acylglycerol-3-phosphate O-acyltransferase 4)
- ELOVL5 (ELOVL fatty acid elongase 5)
- LMO7 (LIM domain 7)
- ERC2 (ELKS/RAB6-interacting/CAST family member 2)
- MAP4K4 (mitogen-activated protein kinase kinase kinase kinase 4)
- H3-3B (H3.3 histone B)
- EIF4G3 (eukaryotic translation initiation factor 4 gamma 3)
- VIM (vimentin)
- RPL37A (ribosomal protein L37a)
- COG5 (component of oligomeric golgi complex 5)
- ABL2 (ABL proto-oncogene 2, non-receptor tyrosine kinase)
- HIBADH (3-hydroxyisobutyrate dehydrogenase)
- ANKHD1 (ankyrin repeat and KH domain containing 1)
- RPL26 (ribosomal protein L26)
- TXNRD1 (thioredoxin reductase 1)
- DCBLD2 (discoidin, CUB and LCCL domain containing 2)
- UBR1 (ubiquitin protein ligase E3 component n-recognin 1)
- USP34 (ubiquitin specific peptidase 34)
- NUFIP2 (nuclear FMR1 interacting protein 2)
- PDE3A (phosphodiesterase 3A)
- SPTBN1 (spectrin beta, non-erythrocytic 1)
- ZC3HAV1 (zinc finger CCCH-type containing, antiviral 1)
- SHANK2 (SH3 and multiple ankyrin repeat domains 2)
- RIGI (RNA sensor RIG-I)
- MAP4 (microtubule associated protein 4)
- FTH1 (ferritin heavy chain 1)
- HSP90AA1 (heat shock protein 90 alpha family class A member 1)
- TTC3 (tetratricopeptide repeat domain 3)

Decreased expression (100):
ERO1A, LRP1B, PABPC1, MAML3, RBPJ, IFIT2, UBR5, WAC, ROBO2, EGFR, ANKRD12, NIPBL, ZCCHC7, VMP1, VCL, RPLP0, BHLHE40, HNRNPH1, SEC31A, HSP90AB1, DSCAM, PDE10A, HNRNPC, BPTF, RPS27A,
RERE, NPEPPS, PRKCA, RPL11, RTN4, ZMYND8, ARID2, RPLP2, TLK1, KANSL1, EIF1, NPM1, MMAB, CD55, SGIP1, ACTG1, SND1, MED13L, COL6A3, ASH1L, RACK1, HNRNPA2B1, RPL35A, PTPRN2, GRIK1,
NFAT5, PPP3CA, KMT2E, ITGA6, EPS8, ATXN1, PLOD2, CANX, TPT1, SLTM, RORA, MYO1E, HNRNPD, RPL12, ENO1, CUX1, ROBO1, TBC1D22A, HMGA2, MGAT5, BRAF, KDM2A, GPC6, IMMP2L, PCBP3,
TRIO, GMDS, SPAG9, NSMCE2, RASSF8, PUM2, DOCK5, NBEAL1, EZR, FAT1, ADARB2, PTPRM, BBX, PSD3, FNDC3B, RPS6, TOP1, RPLP1, YWHAZ, ERRFI1, ZBTB20, ERBIN, TNFRSF10B, TIMP3, LAMA4

Gene set: Allantoin_NCI-H596
Allantoin perturbation in NCI-H596 cell line (Tahoe Therapeutics)
